# GSE173873_5_v_3_stra8_mouse

Organism: Mus musculus (genes given as human orthologs)
Source: Harmonizome dataset RummaGEO Gene Perturbation Signatures
Set type: gene perturbation
Association: gene-gene perturbation associations by differential expression of genes across RNA-seq samples from NCBI GEO
Measurement: gene expression by RNA-seq

wt25 dmso replicate wt germ cell culture vs ko20 ra replicate stra8 ko germ cell culture (RummaGEO, )

Increased expression (21):
CCDC88B, CFAP92, CLN8, CYP26A1, EFCC1, GFRA3, HOXB3, HOXB4, HOXB8, KCTD14, NPR1, PAX7, PIM1, PLAT, RGL3, SALL4, SCN2B, STOX1, TCERG1L, TLCD3A, TSPAN9

Study: GSE173873
Link: https://rummageo.com/term-search?q=GSE173873
